Organism: Homo sapiens
Source: Enrichr library LINCS L1000 Chem Pert
Set type: genes differentially expressed after treatment with a drug or compound
Resource: https://clue.io/

Up-regulated or higher (85):
IRS1 COL9A2 CTTN YPEL5 RND3 IDS LXN BCL3 GOLGB1 RGL2 SLC25A6 OFD1 FXR1 PEG3 ZMIZ1 GOLGA8B SPATA20 NOP53 SPDEF EIF3E NBR1 MATN2 DLK1 RFNG TOX
LAMC2 WDR45 RELB IRS2 JADE2 IGFBP3 KLF5 ARID5B IFITM1 PLXNB2 ARG1 ATMIN ITGA10 H1-2 MYO15B ZSCAN18 DUSP4 ZNF91 FGFR3 BANK1 IGF1R NPAS2 LAMA3 GOLGA8A CDK5RAP3
OPTN PRKCA PLBD1 ANKRD11 BPTF MAN2B1 TUSC3 PACSIN3 TTC17 PSD3 SFN ECHDC2 TRAF5 RPL31 MARCKS INSR LRIG1 ABCC4 IGBP1 CREB3L1 ASMTL ACTG2 OGT DST GRIA2
TARBP1 SORL1 BASP1 LYN CDC42BPA SEZ6L2 CYB5R2 LDOC1 CIRBP ENPP2

Down-regulated or lower (93):
AEBP1 AK4 AKR1B10 ALDH4A1 ASF1B ASNS ATAD2 BIRC5 BRCA1 CCNA2 CDC25A CDC42 CDC45 CDC6 CDK1 CDK2 CENPU CLIC4 CSTA CXCL12 CYB5A DBI DCTPP1 DDIT4 DHFR
DIO1 DLD DTL DYNLT1 EBP EFEMP1 EFHD1 EIF4EBP1 ELOVL6 ENO1 EZH2 FABP4 FEN1 GGCT GINS1 GINS2 GSTM3 H2AX H2AZ1 HACD3 HBB ITGAE KAZN KMO LMNB1
LSM4 MARS1 MCL1 MCM2 MCM3 MCM6 MCM7 MGP MYBL2 NQO1 NTRK2 PARP2 PCK2 PCLAF PCNA PHGDH PIK3R3 PLK1 PMAIP1 PNP POLR3K PRPF4 PSPH RAB5IF RFC2
RRM2 RUVBL1 SHMT1 SRSF3 SRSF7 ST6GALNAC2 STMN1 TAGLN2 TIMELESS TK1 TMPO TUBG1 TYMS UNG VTCN1 WARS1 ZDHHC6 ZWINT

Set: LJP006 LNCAP 24H-WYE-125132-0.12
